Organism: Homo sapiens
Source: Enrichr library LINCS L1000 Chem Pert
Set type: genes differentially expressed after treatment with a drug or compound
Resource: https://clue.io/

Up-regulated or higher (128):
- EPN2 (epsin 2)
- ATP2B2 (ATPase plasma membrane Ca2+ transporting 2)
- PPP1R14B (protein phosphatase 1 regulatory inhibitor subunit 14B)
- C5 (complement C5)
- DPM2 (dolichyl-phosphate mannosyltransferase subunit 2, regulatory)
- SIKE1 (suppressor of IKBKE 1)
- CD40 (CD40 molecule)
- HCG4B (HLA complex group 4B)
- FRS3 (fibroblast growth factor receptor substrate 3)
- CFAP45 (cilia and flagella associated protein 45)
- DTL (denticleless E3 ubiquitin protein ligase adapter)
- CRTAP (cartilage associated protein)
- DICER1 (dicer 1, ribonuclease III)
- HSD17B11 (hydroxysteroid 17-beta dehydrogenase 11)
- MAPKAPK5-AS1 (MAPKAPK5 antisense RNA 1)
- RITA1 (RBPJ interacting and tubulin associated 1)
- RNF34 (ring finger protein 34)
- RFPL2 (ret finger protein like 2)
- CD44 (CD44 molecule (IN blood group))
- NFKBIB (NFKB inhibitor beta)
- SSTR3 (somatostatin receptor 3)
- PLXNA1 (plexin A1)
- SPPL2B (signal peptide peptidase like 2B)
- EML3 (EMAP like 3)
- ARHGEF6 (Rac/Cdc42 guanine nucleotide exchange factor 6)
- HTR2C (5-hydroxytryptamine receptor 2C)
- PHGDH (phosphoglycerate dehydrogenase)
- DSG2 (desmoglein 2)
- HBEGF (heparin binding EGF like growth factor)
- DYNC1LI2 (dynein cytoplasmic 1 light intermediate chain 2)
- RGS5 (regulator of G protein signaling 5)
- SLC30A10 (solute carrier family 30 member 10)
- PLXDC1 (plexin domain containing 1)
- ACTN2 (actinin alpha 2)
- CASQ2 (calsequestrin 2)
- STIMATE (STIM activating enhancer)
- KLF3-AS1 (KLF3 antisense RNA 1)
- TPI1 (triosephosphate isomerase 1)
- RPL31 (ribosomal protein L31)
- HTR3A (5-hydroxytryptamine receptor 3A)
- C1orf56 (chromosome 1 open reading frame 56)
- PLSCR2 (phospholipid scramblase 2)
- RPL18 (ribosomal protein L18)
- VEGFA (vascular endothelial growth factor A)
- FNBP1 (formin binding protein 1)
- XYLB (xylulokinase)
- DNAJC9 (DnaJ heat shock protein family (Hsp40) member C9)
- CHST5 (carbohydrate sulfotransferase 5)
- ZNF586 (zinc finger protein 586)
- CD74 (CD74 molecule)
- FAM168B (family with sequence similarity 168 member B)
- SSBP2 (single stranded DNA binding protein 2)
- IL18BP (interleukin 18 binding protein)
- SLC38A6 (solute carrier family 38 member 6)
- GMFB (glia maturation factor beta)
- SOX11 (SRY-box transcription factor 11)
- SLC3A2 (solute carrier family 3 member 2)
- HSPH1 (heat shock protein family H (Hsp110) member 1)
- HBB (hemoglobin subunit beta)
- ANKRD36BP2 (ankyrin repeat domain 36B pseudogene 2)
- AURKA (aurora kinase A)
- ASRGL1 (asparaginase and isoaspartyl peptidase 1)
- FSCN1 (fascin actin-bundling protein 1)
- UBE3B (ubiquitin protein ligase E3B)
- ABL1 (ABL proto-oncogene 1, non-receptor tyrosine kinase)
- DRICH1 (aspartate rich 1)
- POP5 (POP5 ribonuclease P/MRP subunit)
- COL4A3 (collagen type IV alpha 3 chain)
- EPAS1 (endothelial PAS domain protein 1)
- PDE4DIP (phosphodiesterase 4D interacting protein)
- HSP90B1 (heat shock protein 90 beta family member 1)
- RPA2 (replication protein A2)
- PLVAP (plasmalemma vesicle associated protein)
- GID8 (GID complex subunit 8 homolog)
- ARFIP2 (ARF interacting protein 2)
- BNIP3 (BCL2 interacting protein 3)
- JUN (Jun proto-oncogene, AP-1 transcription factor subunit)
- NQO2 (N-ribosyldihydronicotinamide:quinone dehydrogenase 2)
- ADCYAP1 (adenylate cyclase activating polypeptide 1)
- TJAP1 (tight junction associated protein 1)
- ACSF2 (acyl-CoA synthetase family member 2)
- RNH1 (ribonuclease/angiogenin inhibitor 1)
- RFX1 (regulatory factor X1)
- DHFR (dihydrofolate reductase)
- FKBP4 (FKBP prolyl isomerase 4)
- IGHM (immunoglobulin heavy constant mu)
- CENPC (centromere protein C)
- HINT1 (histidine triad nucleotide binding protein 1)
- SQLE (squalene epoxidase)
- AMZ2 (archaelysin family metallopeptidase 2)
- MVB12B (multivesicular body subunit 12B)
- CFAP410 (cilia and flagella associated protein 410)
- FZD7 (frizzled class receptor 7)
- SLC29A1 (solute carrier family 29 member 1 (Augustine blood group))
- PRKAG2 (protein kinase AMP-activated non-catalytic subunit gamma 2)
- TNC (tenascin C)
- ABCE1 (ATP binding cassette subfamily E member 1)
- BSPRY (B-box and SPRY domain containing)
- CCL25 (C-C motif chemokine ligand 25)
- OSER1 (oxidative stress responsive serine rich 1)
- CDH3 (cadherin 3)
- ACP1 (acid phosphatase 1)
- RIMS2 (regulating synaptic membrane exocytosis 2)
- CYP1A2 (cytochrome P450 family 1 subfamily A member 2)
- PODXL (podocalyxin like)
- GADD45A (growth arrest and DNA damage inducible alpha)
- ELF5 (E74 like ETS transcription factor 5)
- SLC22A1 (solute carrier family 22 member 1)
- MELK (maternal embryonic leucine zipper kinase)
- POLR3F (RNA polymerase III subunit F)
- CEP104 (centrosomal protein 104)
- EXOSC4 (exosome component 4)
- ENSA (endosulfine alpha)
- DBNDD1 (dysbindin domain containing 1)
- NREP (neuronal regeneration related protein)
- THAP11 (THAP domain containing 11)
- PRX (periaxin)
- GYG1 (glycogenin 1)
- ERC2 (ELKS/RAB6-interacting/CAST family member 2)
- TAFAZZIN (tafazzin, phospholipid-lysophospholipid transacylase)
- EDA2R (ectodysplasin A2 receptor)
- ABCC2 (ATP binding cassette subfamily C member 2)
- HAX1 (HCLS1 associated protein X-1)
- PLS1 (plastin 1)
- GDI2 (GDP dissociation inhibitor 2)
- ATP6V1E1 (ATPase H+ transporting V1 subunit E1)
- BATF (basic leucine zipper ATF-like transcription factor)
- CNTN1 (contactin 1)

Down-regulated or lower (80):
- GPR65 (G protein-coupled receptor 65)
- BLCAP (BLCAP apoptosis inducing factor)
- CFLAR (CASP8 and FADD like apoptosis regulator)
- ADCY9 (adenylate cyclase 9)
- EFCAB11 (EF-hand calcium binding domain 11)
- BTC (betacellulin)
- CADM4 (cell adhesion molecule 4)
- DDX27 (DEAD-box helicase 27)
- DNAH6 (dynein axonemal heavy chain 6)
- EPAS1 (endothelial PAS domain protein 1)
- RASA1 (RAS p21 protein activator 1)
- NPRL3 (NPR3 like, GATOR1 complex subunit)
- CD3E (CD3 epsilon subunit of T-cell receptor complex)
- XBP1 (X-box binding protein 1)
- EPB41L1 (erythrocyte membrane protein band 4.1 like 1)
- CD33 (CD33 molecule)
- DOCK6 (dedicator of cytokinesis 6)
- BCLAF1 (BCL2 associated transcription factor 1)
- F11R (F11 receptor)
- EHMT1 (euchromatic histone lysine methyltransferase 1)
- MISP (mitotic spindle positioning)
- CD8B (CD8 subunit beta)
- KCNAB1 (potassium voltage-gated channel subfamily A regulatory beta subunit 1)
- AP1M2 (adaptor related protein complex 1 subunit mu 2)
- ACRV1 (acrosomal vesicle protein 1)
- ARHGAP26 (Rho GTPase activating protein 26)
- PPID (peptidylprolyl isomerase D)
- CCNH (cyclin H)
- SPAG7 (sperm associated antigen 7)
- DKK3 (dickkopf Wnt signaling pathway inhibitor 3)
- AZGP1 (alpha-2-glycoprotein 1, zinc-binding)
- APOA1 (apolipoprotein A1)
- NFIB (nuclear factor I B)
- ABCC8 (ATP binding cassette subfamily C member 8)
- CEP85 (centrosomal protein 85)
- ADCY2 (adenylate cyclase 2)
- BBS4 (Bardet-Biedl syndrome 4)
- HIP1R (huntingtin interacting protein 1 related)
- BABAM2 (BRISC and BRCA1 A complex member 2)
- FDFT1 (farnesyl-diphosphate farnesyltransferase 1)
- FBXO9 (F-box protein 9)
- CTRL (chymotrypsin like)
- CREB3L1 (cAMP responsive element binding protein 3 like 1)
- HTR5A (5-hydroxytryptamine receptor 5A)
- CREBL2 (cAMP responsive element binding protein like 2)
- DPY19L2P2 (DPY19L2 pseudogene 2)
- ALDOB (aldolase, fructose-bisphosphate B)
- ALOX5AP (arachidonate 5-lipoxygenase activating protein)
- EPHA3 (EPH receptor A3)
- NALF2 (NALCN channel auxiliary factor 2)
- HNRNPM (heterogeneous nuclear ribonucleoprotein M)
- RAC2 (Rac family small GTPase 2)
- EIF1AX (eukaryotic translation initiation factor 1A X-linked)
- CAND2 (cullin associated and neddylation dissociated 2 (putative))
- ADAR (adenosine deaminase RNA specific)
- EBLN2 (endogenous Bornavirus like nucleoprotein 2)
- ESS2 (ess-2 spliceosome associated protein)
- FAM182B (family with sequence similarity 182 member B)
- AHCYL2 (adenosylhomocysteinase like 2)
- BMP7 (bone morphogenetic protein 7)
- TCL6 (T cell leukemia/lymphoma 6)
- CDC23 (cell division cycle 23)
- RAB27A (RAB27A, member RAS oncogene family)
- CLDN7 (claudin 7)
- AGL (amylo-alpha-1,6-glucosidase and 4-alpha-glucanotransferase)
- HAT1 (histone acetyltransferase 1)
- RFX5 (regulatory factor X5)
- ARFGAP1 (ARF GTPase activating protein 1)
- TMEM97 (transmembrane protein 97)
- COCH (cochlin)
- NRG1 (neuregulin 1)
- GPR161 (G protein-coupled receptor 161)
- ATF4 (activating transcription factor 4)
- AMDHD2 (amidohydrolase domain containing 2)
- BAHCC1 (BAH domain and coiled-coil containing 1)
- CDH2 (cadherin 2)
- ATP6V0E1 (ATPase H+ transporting V0 subunit e1)
- ERG28 (ergosterol biosynthesis 28 homolog)
- LSM14A (LSM14A mRNA processing body assembly factor)
- GALNT3 (polypeptide N-acetylgalactosaminyltransferase 3)

Set: CPC005 HCC515 6H-geldanamycin-10.0
